Organism: Homo sapiens
Source: Enrichr library LINCS L1000 Chem Pert
Set type: genes differentially expressed after treatment with a drug or compound
Resource: https://clue.io/

Up-regulated or higher (53):
ADH5, ADRB2, AGL, ANOS1, ASNS, BNIP3L, C1S, C3, CD47, CFB, CTSH, CXADR, CXCL14, DSP, FABP4, FGG, FKBP14, FOLR1, G0S2, GFOD1, GFPT1, GPC4, H2AC6, IFI27, IFIT1,
IFITM1, IGFBP6, ISG15, KIF14, KRT17, LAMB3, LAPTM4B, LEPROT, MIR22HG, MMP7, MT1M, MXRA5, NNMT, NREP, P4HA1, PGGHG, PRKCI, PTGDS, RBP1, SLC38A1, SPINT2, SPTSSA, TMEM59, TNFSF10, UBXN4,
VCAN, WASHC4, ZMYM2

Down-regulated or lower (142):
- APOBEC3B (apolipoprotein B mRNA editing enzyme catalytic subunit 3B)
- ARL6IP1 (ARL6 interacting reticulophagy regulator 1)
- ASF1B (anti-silencing function 1B histone chaperone)
- ATAD2 (ATPase family AAA domain containing 2)
- AURKA (aurora kinase A)
- AURKB (aurora kinase B)
- BIRC5 (baculoviral IAP repeat containing 5)
- BLM (BLM RecQ like helicase)
- BRCA1 (BRCA1 DNA repair associated)
- BUB1 (BUB1 mitotic checkpoint serine/threonine kinase)
- CBX5 (chromobox 5)
- CCNA2 (cyclin A2)
- CCNB2 (cyclin B2)
- CCNE2 (cyclin E2)
- CCNF (cyclin F)
- CDC20 (cell division cycle 20)
- CDC25A (cell division cycle 25A)
- CDC45 (cell division cycle 45)
- CDC6 (cell division cycle 6)
- CDCA3 (cell division cycle associated 3)
- CDCA4 (cell division cycle associated 4)
- CDCA8 (cell division cycle associated 8)
- CDK1 (cyclin dependent kinase 1)
- CDK2 (cyclin dependent kinase 2)
- CDKN3 (cyclin dependent kinase inhibitor 3)
- CDT1 (chromatin licensing and DNA replication factor 1)
- CENPA (centromere protein A)
- CENPE (centromere protein E)
- CENPF (centromere protein F)
- CENPU (centromere protein U)
- CEP55 (centrosomal protein 55)
- CSE1L (chromosome segregation 1 like)
- DBF4 (DBF4-CDC7 kinase regulatory subunit)
- DHFR (dihydrofolate reductase)
- DHRS2 (dehydrogenase/reductase 2)
- DKK1 (dickkopf Wnt signaling pathway inhibitor 1)
- DLGAP5 (DLG associated protein 5)
- DNAJC9 (DnaJ heat shock protein family (Hsp40) member C9)
- DNMT1 (DNA methyltransferase 1)
- DONSON (DNA replication fork stabilization factor DONSON)
- DTL (denticleless E3 ubiquitin protein ligase adapter)
- DUT (deoxyuridine triphosphatase)
- ESPL1 (extra spindle pole bodies like 1, separase)
- EZH2 (enhancer of zeste 2 polycomb repressive complex 2 subunit)
- FABP7 (fatty acid binding protein 7)
- FANCG (FA complementation group G)
- FANCI (FA complementation group I)
- FBXO5 (F-box protein 5)
- FEN1 (flap structure-specific endonuclease 1)
- FOSL1 (FOS like 1, AP-1 transcription factor subunit)
- FOXM1 (forkhead box M1)
- GATM (glycine amidinotransferase)
- GINS1 (GINS complex subunit 1)
- GINS2 (GINS complex subunit 2)
- GTSE1 (G2 and S-phase expressed 1)
- H2AX (H2A.X variant histone)
- H2AZ2 (H2A.Z variant histone 2)
- HJURP (Holliday junction recognition protein)
- HMGB2 (high mobility group box 2)
- HMMR (hyaluronan mediated motility receptor)
- KIF11 (kinesin family member 11)
- KIF15 (kinesin family member 15)
- KIF18B (kinesin family member 18B)
- KIF20A (kinesin family member 20A)
- KIF4A (kinesin family member 4A)
- KIFC1 (kinesin family member C1)
- LIG1 (DNA ligase 1)
- LMNB1 (lamin B1)
- LMNB2 (lamin B2)
- LYN (LYN proto-oncogene, Src family tyrosine kinase)
- MAD2L1 (mitotic arrest deficient 2 like 1)
- MCM10 (minichromosome maintenance 10 replication initiation factor)
- MCM2 (minichromosome maintenance complex component 2)
- MCM3 (minichromosome maintenance complex component 3)
- MCM4 (minichromosome maintenance complex component 4)
- MCM5 (minichromosome maintenance complex component 5)
- MCM6 (minichromosome maintenance complex component 6)
- MCM7 (minichromosome maintenance complex component 7)
- MELK (maternal embryonic leucine zipper kinase)
- MKI67 (marker of proliferation Ki-67)
- MYBL1 (MYB proto-oncogene like 1)
- MYBL2 (MYB proto-oncogene like 2)
- NCAPD2 (non-SMC condensin I complex subunit D2)
- NCAPG (non-SMC condensin I complex subunit G)
- NCAPG2 (non-SMC condensin II complex subunit G2)
- NCAPH (non-SMC condensin I complex subunit H)
- NDC80 (NDC80 kinetochore complex component)
- NEIL3 (nei like DNA glycosylase 3)
- NEK2 (NIMA related kinase 2)
- NEMP1 (nuclear envelope integral membrane protein 1)
- NR2F2 (nuclear receptor subfamily 2 group F member 2)
- NSD2 (nuclear receptor binding SET domain protein 2)
- NUP43 (nucleoporin 43)
- NUSAP1 (nucleolar and spindle associated protein 1)
- OIP5 (Opa interacting protein 5)
- PBK (PDZ binding kinase)
- PCLAF (PCNA clamp associated factor)
- PCNA (proliferating cell nuclear antigen)
- PDE4B (phosphodiesterase 4B)
- PHLDA1 (pleckstrin homology like domain family A member 1)
- PLK1 (polo like kinase 1)
- PLK4 (polo like kinase 4)
- POLA1 (DNA polymerase alpha 1, catalytic subunit)
- PRC1 (protein regulator of cytokinesis 1)
- PRIM1 (DNA primase subunit 1)
- PTMA (prothymosin alpha)
- PTTG1 (PTTG1 regulator of sister chromatid separation, securin)
- RACGAP1 (Rac GTPase activating protein 1)
- RAD51 (RAD51 recombinase)
- RAD51AP1 (RAD51 associated protein 1)
- RANBP1 (RAN binding protein 1)
- RFC2 (replication factor C subunit 2)
- RFC3 (replication factor C subunit 3)
- RFC4 (replication factor C subunit 4)
- RGS5 (regulator of G protein signaling 5)
- RNASEH2A (ribonuclease H2 subunit A)
- RRM1 (ribonucleotide reductase catalytic subunit M1)
- RRM2 (ribonucleotide reductase regulatory subunit M2)
- SERPINB2 (serpin family B member 2)
- SFRP1 (secreted frizzled related protein 1)
- SHCBP1 (SHC binding and spindle associated 1)
- SMC4 (structural maintenance of chromosomes 4)
- SPC25 (SPC25 component of NDC80 kinetochore complex)
- SPP1 (secreted phosphoprotein 1)
- STC1 (stanniocalcin 1)
- STMN1 (stathmin 1)
- SUV39H1 (SUV39H1 histone lysine methyltransferase)
- TACC3 (transforming acidic coiled-coil containing protein 3)
- TIMELESS (timeless circadian regulator)
- TK1 (thymidine kinase 1)
- TMEM97 (transmembrane protein 97)
- TMPO (thymopoietin)
- TOP2A (DNA topoisomerase II alpha)
- TPX2 (TPX2 microtubule nucleation factor)
- TRIP13 (thyroid hormone receptor interactor 13)
- TRMT5 (tRNA methyltransferase 5)
- TTK (TTK protein kinase)
- TUBB4B (tubulin beta 4B class IVb)
- TYMS (thymidylate synthetase)
- UBE2C (ubiquitin conjugating enzyme E2 C)
- YKT6 (YKT6 vesicular SNARE protein)
- ZWINT (ZW10 interacting kinetochore protein)

Gene set: LJP006 HS578T 24H-palbociclib-0.12
